# CPC011 VCAP 6H-docetaxel-10.0

Organism: Homo sapiens
Source: Enrichr library LINCS L1000 Chem Pert
Set type: genes differentially expressed after treatment with a drug or compound
Resource: https://clue.io/

Up-regulated or higher (19):
AFF1 APEH ARHGAP28 ARL2BP ASAP2 BATF BLTP1 CA12 CCDC40 CHRDL1 CUL9 DSG2 IFNGR1 KRT19P2 LSM14A NOTCH1 UGDH ZZEF1 ZZZ3

Down-regulated or lower (14):
- LHCGR (luteinizing hormone/choriogonadotropin receptor)
- DUSP3 (dual specificity phosphatase 3)
- PLCB3 (phospholipase C beta 3)
- SMNDC1 (survival motor neuron domain containing 1)
- SESN1 (sestrin 1)
- FAM120A (family with sequence similarity 120 member A)
- CCN2 (cellular communication network factor 2)
- AUP1 (AUP1 lipid droplet regulating VLDL assembly factor)
- GYS1 (glycogen synthase 1)
- GPR135 (G protein-coupled receptor 135)
- GYG2 (glycogenin 2)
- ZWILCH (zwilch kinetochore protein)
- AKT1 (AKT serine/threonine kinase 1)
- CDKN2D (cyclin dependent kinase inhibitor 2D)
